Nisoldipine-15 mg/kg in Water-Rat-Liver-0.25d
Rattus norvegicus, Enrichr library DrugMatrix

Set type: genes differentially expressed in rat or human cells and tissues after a compound
Resource: https://ntp.niehs.nih.gov/drugmatrix/

Up-regulated or higher (307):
Aadac, Abcb6, Abcc2, Abhd8, Abtb2, Acsm2, Actl6a, Adora3, Auh, Ahcy, Akap8l, Akr1c14, Akr7a3, Aldh3a2, Amacr, Ammecr1l, Ankrd46, Anpep, Apcs, Apoa2, Apoa5, Apoc1, Apoe, Apoo, Araf,
Arap1, Arf4, Arf5, Arhgap21, Asgr1, Asgr2, Atp5mc2, Atp5mc3, Atp5pb, Atp6ap2, Atp6v0b, Babam2, Banf1, Bkgd, Bri3, C1qa, C1qbp, C1qc, C2, C4bpa, C4bpb, Calm2, Camk1, Capn15, Ccdc126,
Ccl6, Ccz1, Cd63, Cdc50a, Cdo1, Cela1, Cept1, Ces1c, CES5, Chst10, Churc1, Cib1, Clk4, Cnpy3, Col18a1, Col4a1, Cops9, Cox14, Crem, Cstb, Ctsf, Cyb5a, Cyp17a1, Cyp1a2, Cyp2c11,
Cyp2c22, Cyp2e1, Cyp2f4, Dao, Dapk1, Ddc, Dmac1, Dnajc15, Dram2, Dsp, Dusp2, Dusp7, Echdc2, Eif4e2, Erlin1, Etnk1, Fabp7, Fads1, Fcgrt, Fcna, Fkbp11, Fndc3a, Foxa3, Fzd5, Gamt,
Gchfr, Gclm, Ghdc, Glod5, Glyatl2, Gnpnat1, Gpat4, Grn, Grpel1, Gsta2, Gstp1, Gys2, HIAT1, Hmga2, Hp, Hpn, Hprt1, HSD3B, Hspe1, Ibsp, Inhbe, Inpp5b, Itih3, Itih4, Itpa,
Ivns1abp, Jade1, Jtb, Katnbl1, Kcna2, Kcnt1, Kgd4, Pnp, Kmt2b, Lage3, Lamp1, Lamtor2, Laptm4b, Larp4b, Lhpp, LOC120102456, LOC679725, Lsm5, Ltn1, Lurap1l, Lyplal1, Mag, Marchf6, Mat2b, Mdh2,
Med1, Mgat3, Micos10, Mmp2, Mpc1, Mpnd, Mrpl28, Mrpl43, Mrps16, Mrps23, Mrps24, Mrps33, Mrps5, Mrps7, Msrb1, Mst1, Myadm, Ndufa5, Ndufb11, Ndufb8, Nedd8, Nfe2l2, Nipsnap3a, Nlgn2, Nme2,
Npc2, Nqo1, Nrep, Numb, Oas1k, Osgin1, P4hb, Pabir1, Pacc1, Pah, Papss1, Pck1, Pcsk7, Pecr, Pemt, Perp, Pfdn1, Pfdn5, Pgcka1, Phb2, Pigr, Pklr, Plac8, Plin3, Plpbp,
Pnrc1, Pnrc2, Polr2g, Pon2, Pop5, Popdc2, Ppif, Ppp4r3a, Prdx4, Prpsap2, Psmd3, Psme1, Ptgr1, Pxmp2, R3hdm2, Rai14, Rapsn, Rarres2, Rars2, Rbis, Rbp1, Rdh16, RGD1561181, RGD1564906, RGD1565157,
Rnase4, Rnasek, Rnf128, Rnf19a, Rpl10, Rpl39, Rpl6, Rps10, Rps20, Rps6, Rrp7a, S100a16, S100a9, S100b, Sar1b, Sars1, Scn4a, Sec11a, Selenof, Selenop, Selenow, Serpina10, Serpina11, Serpina3c, Serpini2,
Sert1, Shb, Shfl, Shmt2, Slc10a1, Slc25a30, Slc2a1, Slc38a3, Smad5, Smim14, Snrnp27, Snrpel1, Sorbs1, Spp2, Sptbn1, Srsf11, Stt3b, Sub1, Tacr1, Thada, Timm23, Tmed7, Tmem14c, Tmem176a, Tmem218,
Tmem256, Tmem50a, Tnf, Tnfrsf9, Tpt1, Trak1, Trappc13, Tspan12, Txn1, Txndc15, Tyrobp, Ube2b, Ubl3, Ufsp2, Uqcrc2, Urah, Urod, Use1, Usp18, Usp33, Usp5, Vegfa, Vps29, Vps51, Wbp2,
Xylb, Yipf1, Yipf5, Zfand6, Zfhx4, Zfp598, Zfx

Down-regulated or lower (293):
Psme2, Desi2, Mbl1, Enpp3, Srrm2, Tsku, Gc, Cisd1, Sult1e1, Pkdcc, Npm1, Map2k5, Plpp3, Cd14, Rida, Rpl32, Ilk, Emc3, Alad, Gjb1, Ak3, Alb, Adipor2, Psme4, Tat,
Adra2b, Nsdhl, Rpl12, RGD1565889, Gda, Anapc11, Etfb, Amfr, Cyp51, Rps11, Hadhb, Tsc22d1, Slc25a20, Ang, Cavin3, Fgb, Ldhal1, Tmed2, Acaa2, Fahd2a, Mal2, Stac3, Puf60, Gstm1, Gsta3, Samm50,
Hmgb1, Avpr1a, Dhrs3, Dgat2, Pdia4, Cideb, Naxd, Srd5a1, Cpn1, Enpp2, Tprg1l, Tmem150a, G0s2, Cpb2, Znrf1, Orm1, Prelid1, Rpsa, Nit1, Comt, Cdc42, Ppp1r3c, Bach1, Acsl1, G6pc1,
Ugt2b15, Crym, Rpl29, Acadm, Azgp1, Cyp2c6, Macrod1, Mxd4, Fth1, Prodh2, Slc27a2, Ncln, Mgst1, Tpsb2, Sigmar1, Swi5, Nit2, Wfdc2, Rpl23, Peli1, Atp6v1c1, Fah, Manf, Cpped1, Bnip3l,
Clic2, Eef1b2, Sdhb, Bckdhb, Ccdc47, Optn, Slc22a1, Yrdc, Cops4, Hacl1, Pcbp1, Ndufb7, RT1-Da, Lamp2, Hmgcs1, Ldha, Creg1, Fmo1, Hspa8, Qki, Cyp4f6, Trap1, Ephx1, Rpl35a, Kynu,
Gnmt, Tgoln2, Eif2s1, Tubb4b, Ssr3, Fabp1, Csde1, Ubqln1, Idi1, Tmbim6, Cxcl12, Acadvl, Mgat4b, Gdf15, Pgrmc1, Acox2, Klkb1, Bsg, Cyp2a2, Dpagt1, Hspb3, Eif3h, Tnfsf12, Sdc2, Atp5mc1,
Insig2, Hrg, Sdf2l1, F10, Nudt4, Acp2, Mfsd2a, Eef2, Rraga, Rps5, Sephs1, Rps17, Slc22a18, Hsd17b6, Ppdpf, Agpat2, Akr1a1, Mocs1, Ehhadh, Adh1c, Ugp2, Tst, Aifm1, Hsd17b2, Cebpa,
UGT1A6, Dnase1l3, Ppp1ca, Cyp3a23-3a1, Ndufv2, Mtarc1, Ybx1, Slco2b1, Uso1, Tbca, RGD1309362, Stard10, Paics, Egfr, Eef1g, Tor1a, Hmgn1, Sdf4, Cox7b, Slc22a7, Serpina3n, Sumo3, Wbp1l, Ciao2a, Fetub,
Rps19, Cbs, Lcat, Tars1, Fh, Plbd1, Apoa1, Acta2, Cyp2j3, Mat1a, Vtn, Mvk, Os9, Slc66a2, Nt5e, Hsd3b7, Anapc5, Cope, Sparc, Fbp1, Glul, Psmb3, Nr1h3, Cmbl, Psma4,
Aph1a, Hal, Hspa5, Lypla1, Fmo3, Scp2, Tm9sf2, Nr0b2, Otc, Erp29, Gckr, Atp5f1a, Ppa1, Akr1d1, Ddx6, Kdelr2, Sec22b, Cdh17, Acat1, Eci3, Clpx, Atp5po, Acly, Reep6, Pc,
Baat, Rnf10, Upb1, Pdia5, Stmp1, Prkd3, Pttg1ip, Dnajc3, Cth, Psmc2, Serpina3m, Zfp36l1, Prph, Crot, Prdx1, Cyp3a18, Lipc, Adhfe1, Fam162a, Ak2, Abat, Rcl1, Cfi, Pts, Copz1,
Srsf5, Ftcd, Grhpr, Cldn3, Serping1, Acadl, Aox1, Mrfap1, Slc16a1, Ndufa10l1, Rpl21, Serpind1, Retsat, Atp5f1c, Pdia3, Ctsl, Isca2
